Organism: Mus musculus
Source: Enrichr library TF-LOF Expression from GEO
Set type: genes differentially expressed after knockdown, knockout, mutation or overexpression of the named gene
Resource: http://www.ncbi.nlm.nih.gov/geo/

Up-regulated or higher (309):
1443326_AT, 1459004_AT, 1700020A23Rik, 1700071A11Rik, 1700095J03Rik, 1810010K12Rik, 2210408I21Rik, 2300004M11Rik, 2810004I08Rik, 2810454H06Rik, 2810487C13Rik, 4632432E15Rik, 4930405N21Rik, 4930522N08Rik, 4930526L06Rik, 4933404K13Rik, 4933439G19Rik, 5330430C04Rik, 5330439B14Rik, 5430427N15Rik, 5730458M16Rik, 5730478J17Rik, 5730507A11Rik, 5830415G21Rik, 5930409G06Rik,
9030607L02Rik, 9530020O07Rik, A730054J21Rik, Abcc12, Acad10, Actrt1, Adam11, Adam1b, Adgrl3, AI506883, AI846596, AI846614, AK017182, AK017409, AK018213, Alkbh5, Amer2, Amn1, Ap5b1, Apln, Apool, Arl2, Armcx5, Arsk, AU014965,
AU021760, AU022538, AU043192, AW548231, AW552772, AW552822, AW990527, AY512915, B430105A11Rik, B4galnt1, B4galnt4, BB022048, BB029361, BB114080, BB167125, BB200474, BB205338, BB214084, BB229543, BB245579, BB309795, BB485280, BB519333, BB532588, BB548602,
BC021785, BC025871, BE630431, BE948264, Bfsp1, BG063492, BG065559, BG066878, BG068101, BG068348, BG069020, BG070921, BG075408, BG079367, BG092767, BG794571, Bicd1, BM234411, BM238390, BM238838, BM242890, BM243733, BM245261, BM247816, Bmi1,
Bmpr2, BQ268415, Btbd9, Btn1a1, Bub3, C79461, C79741, C87198, Caap1, Cacna1b, Cadps2, Camk2d, Casq1, Cbl, Ccl25, Ccnd3, Cd47, Cep57l1, Chmp2b, Cic, Cimip4, Cldn2, Clip1, Col5a2, Commd3,
Cwh43, Cxcr6, Cyp2b19, Cypt12, Cys1, D830025C05Rik, Daam2, Dbndd2, Dbp, Dcaf5, Ddo, Ddx60, Dmc1, Dtna, Dvl2, Dync1i2, Eid2, Eid3, Endou, Epc2, Fgf12, Fgfrl1, Fhip2a, Fkbp11, Fndc4,
Frem1, Gabra4, Gabrg2, Gas1, Gatad2b, Gid4, Gm16845, GM19773, Gm8273, Gnaq, Gnpda2, Gtpbp4, H2-Ab1, Hdac4, Hexa, Hnrnpa3, Cpd, Hoxd8, Hs3st5, Hspb3, Ift81, Igf2bp1, Il1rl2, Inhba, Insyn1,
Itga4, Itpr1, Jarid2, Kank3, Kctd15, Lims2, Lipo1, LOC100041885, LOC100503057, Lztfl1, M93663, Maea, Mageb3, Map2k7, Map3k12, Mast4, Mid2, Mios, Mkx, Mmrn2, Myadml2, Ncam1, Ndufv3, Neil1, Nek1,
Nid2, Nkain1, Nr2c1, Nr4a2, Nrxn2, Nudt17, Ogfod2, Or51b4, Pan3, Paqr8, Parg, Pcp2, Pdcd2l, Peg3, Pgbd1, Phip, Phlpp1, Pip4k2b, Plcb4, Plch2, Plppr5, Plxna3, Pnliprp2, Pofut2, Ppp2r1a,
Prkar1a, Prlr, Prrg1, Pvt1, R3hcc1l, R3hdm4, Rab2b, Rapgef3, Rbm45, Rftn1, Rfx4, Rhoh, Ripor2, Rnf17, Rnf2, Rptor, Runx1t1, Satb1, Saxo4, Scaper, Sebox, Selp, Sema5b, Senp7, Septin11,
Serpinb2, Serpinb5, Serpinb9b, Sfi1, Sh3bgrl2, She, Sipa1l3, Skor1, Slamf1, Slc13a1, Slc17a2, Slc1a4, Slc25a36, Slc2a3, Slc39a6, Slc9a9, Socs7, Sox18, Spats2, Spmip6, Spred1, Srr, Ssr4, St8sia2, Steap2,
Syce2, Sync, Tagln3, Tcaf1, Tcfl5, Tcof1, Tex15, Tfap2b, Tigd5, Timm50, Tmem218, Tmigd1, Traf6, Trdmt1, Ubac2, Uqcrq, Usp46os2, Vmn1r9, Vmn2r1, Vstm2l, Xpot, Xxylt1, Ypel1, Zbtb20, Zbtb26,
Zbtb43, Zc3h12c, Zfhx3, Zfp605, Zfp628, Zfp81, Zfp971, Zmiz1, Zswim6

Down-regulated or lower (428):
0610005C13Rik, 1440149_AT, 1457055_AT, 1600014C10Rik, 1700006A11Rik, 1700066M21Rik, 2310014F06Rik, 2810457G06Rik, 2900052L18Rik, 4931407J08Rik, 4933402N03Rik, 5730410E19RIK, 5730521K06Rik, 5830405M20Rik, 9130221J17Rik, 9130401M01Rik, 9430038I01Rik, 9430083A17Rik, 9530036O11Rik, a, A230006K03Rik, A330009N23Rik, Abhd14b, Abi1, Abracl,
Acadl, Acadm, Aco1, Acot7, Acsl1, Actl9, Actr1a, Ada, Adgrv1, Agpat2, AI851613, Aifm1, Aldh16a1, Amacr, Anapc1, Anapc4, Anln, Anxa4, Anxa7, Anxa8, Apaf1, Aprt, Arap2, Arhgef39, Arhgef6,
Arsb, Atl3, Atp6v1f, AU015696, AV075508, BB150699, BB223611, BB282903, BB463650, BB498027, BB627097, BB667182, Bbln, Bcl2l15, Bcl2l2, Bcl7c, BE992440, BG065698, BG066573, BG068247, BG068265, BG068293, BG068534, BG068589, BG071951,
BG073007, Bloc1s2, Bmp15, Bphl, Brk1, Bub1, C1qb, C2, C2cd5, C77717, C85491, Cacng5, Cadm3, Caly, Capn7, Casp12, Cbr3, Cby2, Ccdc12, Ccdc77, Cdadc1, Cdca4, Cdk2ap2, Cdo1, Cebpzos,
Cenpw, Cep55, Cep89, Cers5, Cfp, Cgrrf1, Chchd10, Chid1, Cib1, Cklf, Clcc1, Clcn4, Cmbl, Cmc1, Cmtm7, Copg2os2, Cpne3, Cr1l, Crtap, Cstb, Ctnnal1, Ctsd, Ctso, Ctsz, Cyp2b13,
Dclk2, Dcun1d1, Ddx42, Ddx55, Decr2, Dennd10, Dhrs7, Dmrt3, Dnai2, Dnajc11, Dnajc3, Dnpep, Dnph1, Dnttip1, E330013P04Rik, Ebpl, Ech1, Echs1, Ehhadh, Eif4a1, Emp3, Eps15, Ereg, Etfb, Evc2,
Evi2a, Fads1, Fah, Fam114a1, Fam20c, Fastkd2, Fcna, Fkbp9, Fuom, Fzd9, Gale, Galk2, Galm, Gbp8, Gcat, Gdf15, Gfap, Gimap9, Gins2, Gipc2, Gm17508, GM20253, Gm2a, Gm3764, Gm8709,
Gm9744, Gng10, Golm1, Gpat2, Gpat4, Gpr155, Gpx7, Grap2, Grm2, Gstm5, Gstp1, Gtf3c1, Gzma, Hacl2, Hadh, Hadhb, Hgsnat, Hint1, Hsd17b12, Hspa13, Ifi30, Il17rc, Il1a, Impa1, Ipo5,
Iqgap1, Irak1, Ism1, Itga6, Itgb5, Ivd, Jkamp, Katnbl1, Kcnq2, Kctd14, Khk, Kif2c, Kmo, Knstrn, Kpna3, Krt20, Krt222, Krt8, Krt81, Lax1, Lefty1, Lepr, Lgals2, Lonp2, Lrrfip1,
Lysmd3, M6pr, Maco1, Maoa, Marveld1, Mcur1, Mertk, Mier1, Mis18bp1, Mmd2, Mogat2, Mospd4, Mrps7, Ms4a4c, Msh3, Mtap, Mthfs, Mthfsl, Mvb12a, Mvd, Myd88, Myl12b, Mynn, Naaa, Nadk,
Nasp, Nceh1, Ndufaf7, Ndufc1, Nek7, Nfu1, Nherf1, Nhp2, Ninj1, Nipbl, Nipsnap1, Nln, Nme1, Nme4, Nmral1, Nrbp1, Nsmaf, Nsmce1, Nsun3, Nt5c3b, Nudt7, Nup107, Nup58, Nxf2, Nxf3,
Nxpe2, Ociad2, Ola1, Ostf1, Ostm1, P2rx4, Paox, Papss2, Paqr7, Parp16, Pctp, Pdia3, Pdk1, Pdlim1, Pea15a, Pex12, Pheta2, Phka1, Phyh, Pitpnm3, Plp2, Plpp2, Plrg1, Pnpla2, Pole2,
Ppdpf, Ppib, Ppp1r21, Ppp2r5c, Ppp3r1, Pramel61, Prl3d1, Prps2, Psmd5, Psmd8, Ptgr1, Pthlh, Pycr3, Pygb, Qprt, Rabepk, Rap1a, Rasal1, Rbp1, Rc3h1, Rgs7bp, Rilpl2, Ripk1, Rnf19a, Rnh1,
Rpl35, Rpp40, Rps6ka4, Rrm2b, Rtcb, S100a10, Saa4, Sacs, Safb, Scand1, Sco2, Sdhd, Sec23a, Sec61a1, Selenop, Serpinb6a, Spic, Set, Sgcg, Sh3bgrl, Sh3tc2, Sin3b, Six4, Slc11a2, Slc16a6,
Slc26a5, Slc30a10, Slc30a6, Slc35f5, Slc39a5, Slc4a8, Slc66a3, Slco2a1, Smarce1, Smim7, Sp3, Spag5, Spryd3, Srp9, Stag1, Stard10, Stard5, Stk26, Stub1, Syngr2, Taf6, Tbl2, Tcaim, Tk1, Tle5,
Tm2d2, Tmem135, Tmem205, Tmem223, Tmem50a, Tom1l1, Tomm22, Tomm70a, Top1mt, Tor2a, Tpcn1, Tpd52, Tpmt, Trappc13, Trpm2, Tsc22d1, Tspo, Ttc39a, Tubb4b, Txn1, Txn2, Txndc17, Txnrd3, Tyms, Ubfd1,
Ubiad1, Ubp1, Ufd1, Ugt2b35, Upb1, Uqcrc2, Usp38, Usp46, Usp9x, Utp6, Vdac1, Vkorc1, Vps26c, Wdr37, Wdr48, Wfdc17, Ydjc, Zbtb11os1, Zbtb8os, Zc2hc1b, Zc3h7b, Zdhhc2, Zfp287, Zfp638, Zfp9,
Zfr, Zgpat, Znrd2

Set: sp3 17923686 e12dot5 heart lof mouse gpl1261 gds3058
Study: GDS3058
